Gene list: Thapsigargin mageck ranking positive selection, PMC6299087 (Table1)
Species: Homo sapiens
Database: Enrichr library Table Mining of CRISPR Studies
Study: PMC6299087
Set type: hits from tables of published CRISPR screens

Genes (9):
ZNF804B REDIC1 STK17B DPH5 PNPLA8 LNP1 PSEN1 ALG6 SEC24A
